Gene set: CPC006 SNGM 6H-parthenolide-20.0
Species: Homo sapiens
Database: Enrichr library LINCS L1000 Chem Pert
Set type: genes differentially expressed after treatment with a drug or compound
Resource: https://clue.io/

Up-regulated or higher (67):
- AMOT (angiomotin)
- ANKFY1 (ankyrin repeat and FYVE domain containing 1)
- APEH (acylaminoacyl-peptide hydrolase)
- APOB (apolipoprotein B)
- ARHGAP33 (Rho GTPase activating protein 33)
- ARHGAP35 (Rho GTPase activating protein 35)
- BMAL1 (basic helix-loop-helix ARNT like 1)
- BSPRY (B-box and SPRY domain containing)
- C11orf71 (chromosome 11 open reading frame 71)
- CACNA1B (calcium voltage-gated channel subunit alpha1 B)
- CALM3 (calmodulin 3)
- CCDC59 (coiled-coil domain containing 59)
- CCL25 (C-C motif chemokine ligand 25)
- CD40 (CD40 molecule)
- CD44 (CD44 molecule (IN blood group))
- CD80 (CD80 molecule)
- CDC5L (cell division cycle 5 like)
- CEP104 (centrosomal protein 104)
- CGGBP1 (CGG triplet repeat binding protein 1)
- CYLD (CYLD lysine 63 deubiquitinase)
- CYP1A1 (cytochrome P450 family 1 subfamily A member 1)
- CYP4B1 (cytochrome P450 family 4 subfamily B member 1)
- DDT (D-dopachrome tautomerase)
- DICER1 (dicer 1, ribonuclease III)
- DKFZP434A062 (uncharacterized LOC26102)
- DLG1 (discs large MAGUK scaffold protein 1)
- DMAC2 (distal membrane arm assembly component 2)
- ELF5 (E74 like ETS transcription factor 5)
- EN1 (engrailed homeobox 1)
- ERAP1 (endoplasmic reticulum aminopeptidase 1)
- ERBB3 (erb-b2 receptor tyrosine kinase 3)
- FBXL12 (F-box and leucine rich repeat protein 12)
- FHL2 (four and a half LIM domains 2)
- FNBP1 (formin binding protein 1)
- GNB1L (G protein subunit beta 1 like)
- GNG5 (G protein subunit gamma 5)
- GPATCH8 (G-patch domain containing 8)
- H2AC13 (H2A clustered histone 13)
- HMGA2 (high mobility group AT-hook 2)
- HMOX2 (heme oxygenase 2)
- HNF4G (hepatocyte nuclear factor 4 gamma)
- HOXA5 (homeobox A5)
- HSP90B1 (heat shock protein 90 beta family member 1)
- HSPH1 (heat shock protein family H (Hsp110) member 1)
- KDM3A (lysine demethylase 3A)
- KLHL21 (kelch like family member 21)
- LAP3 (leucine aminopeptidase 3)
- LARP1 (La ribonucleoprotein 1, translational regulator)
- MRPL24 (mitochondrial ribosomal protein L24)
- NOX4 (NADPH oxidase 4)
- PHGDH (phosphoglycerate dehydrogenase)
- PMS2P5 (PMS1 homolog 2, mismatch repair system component pseudogene 5)
- PRCP (prolylcarboxypeptidase)
- PRKCI (protein kinase C iota)
- PTK2B (protein tyrosine kinase 2 beta)
- PTMA (prothymosin alpha)
- REG1CP (regenerating family member 1 gamma, pseudogene)
- RER1 (retention in endoplasmic reticulum sorting receptor 1)
- RITA1 (RBPJ interacting and tubulin associated 1)
- SLC27A3 (solute carrier family 27 member 3)
- SQOR (sulfide quinone oxidoreductase)
- TLR5 (toll like receptor 5)
- UBE2L6 (ubiquitin conjugating enzyme E2 L6)
- VEGFB (vascular endothelial growth factor B)
- VIPAS39 (VPS33B interacting protein, apical-basolateral polarity regulator, spe-39 homolog)
- ZNF586 (zinc finger protein 586)
- ZW10 (zw10 kinetochore protein)

Down-regulated or lower (124):
- ADAM28 (ADAM metallopeptidase domain 28)
- ADAMTS7 (ADAM metallopeptidase with thrombospondin type 1 motif 7)
- ADCY9 (adenylate cyclase 9)
- AKIRIN2-AS1
- AKR1A1 (aldo-keto reductase family 1 member A1)
- AKT3 (AKT serine/threonine kinase 3)
- ALDH7A1 (aldehyde dehydrogenase 7 family member A1)
- ALOX5AP (arachidonate 5-lipoxygenase activating protein)
- AOX1 (aldehyde oxidase 1)
- APIP (APAF1 interacting protein)
- APMAP (adipocyte plasma membrane associated protein)
- AQP1 (aquaporin 1 (Colton blood group))
- ARAP2 (ArfGAP with RhoGAP domain, ankyrin repeat and PH domain 2)
- ARHGAP33 (Rho GTPase activating protein 33)
- ARHGAP35 (Rho GTPase activating protein 35)
- ARID5B (AT-rich interaction domain 5B)
- ASPH (aspartate beta-hydroxylase)
- ATP2B1 (ATPase plasma membrane Ca2+ transporting 1)
- ATP2B2 (ATPase plasma membrane Ca2+ transporting 2)
- ATP2B3 (ATPase plasma membrane Ca2+ transporting 3)
- ATP2C1 (ATPase secretory pathway Ca2+ transporting 1)
- BAMBI (BMP and activin membrane bound inhibitor)
- BNC2 (basonuclin zinc finger protein 2)
- C1GALT1 (core 1 synthase, glycoprotein-N-acetylgalactosamine 3-beta-galactosyltransferase 1)
- CA4 (carbonic anhydrase 4)
- CALU (calumenin)
- CAPG (capping actin protein, gelsolin like)
- CARMIL1 (capping protein regulator and myosin 1 linker 1)
- CAST (calpastatin)
- CCDC33 (coiled-coil domain containing 33)
- CCDC40 (coiled-coil domain 40 molecular ruler complex subunit)
- CDC14B (cell division cycle 14B)
- CELF2 (CUGBP Elav-like family member 2)
- CEP68 (centrosomal protein 68)
- CHD3 (chromodomain helicase DNA binding protein 3)
- CHST5 (carbohydrate sulfotransferase 5)
- CLDN7 (claudin 7)
- CLN3 (CLN3 lysosomal/endosomal transmembrane protein, battenin)
- CLU (clusterin)
- CLUL1 (clusterin like 1)
- COL18A1 (collagen type XVIII alpha 1 chain)
- COPE (coat protein complex I subunit epsilon)
- COPS8 (COP9 signalosome subunit 8)
- COPZ1 (coat protein complex I subunit zeta 1)
- CRB1 (crumbs cell polarity complex component 1)
- CREB1 (cAMP responsive element binding protein 1)
- CSNK2A1 (casein kinase 2 alpha 1)
- CXCL5 (C-X-C motif chemokine ligand 5)
- DCP1A (decapping mRNA 1A)
- DCPS (decapping enzyme, scavenger)
- DECR2 (2,4-dienoyl-CoA reductase 2)
- DENR (density regulated re-initiation and release factor)
- DNAJB5 (DnaJ heat shock protein family (Hsp40) member B5)
- DNAJC22 (DnaJ heat shock protein family (Hsp40) member C22)
- DNAL4 (dynein axonemal light chain 4)
- DPM3 (dolichyl-phosphate mannosyltransferase subunit 3, regulatory)
- DSP (desmoplakin)
- EDA2R (ectodysplasin A2 receptor)
- EIF2B3 (eukaryotic translation initiation factor 2B subunit gamma)
- ELF4 (E74 like ETS transcription factor 4)
- ELK4 (ETS transcription factor ELK4)
- ENDOU (endonuclease, poly(U) specific)
- ENPP1 (ectonucleotide pyrophosphatase/phosphodiesterase 1)
- ENSA (endosulfine alpha)
- EPHX2 (epoxide hydrolase 2)
- ERG28 (ergosterol biosynthesis 28 homolog)
- ETF1 (eukaryotic translation termination factor 1)
- FAM53B (family with sequence similarity 53 member B)
- FKBP14 (FKBP prolyl isomerase 14)
- FOXG1 (forkhead box G1)
- FOXM1 (forkhead box M1)
- GATA3 (GATA binding protein 3)
- HAX1 (HCLS1 associated protein X-1)
- HBB (hemoglobin subunit beta)
- HDAC6 (histone deacetylase 6)
- HDLBP (high density lipoprotein binding protein)
- HHLA1 (HHLA1 neighbor of OC90)
- HLA-DRA (major histocompatibility complex, class II, DR alpha)
- HSD17B12 (hydroxysteroid 17-beta dehydrogenase 12)
- HSP90AA1 (heat shock protein 90 alpha family class A member 1)
- HUS1 (HUS1 checkpoint clamp component)
- IDH3G (isocitrate dehydrogenase (NAD(+)) 3 non-catalytic subunit gamma)
- IER3 (immediate early response 3)
- INHBE (inhibin subunit beta E)
- KXD1 (KxDL motif containing 1)
- LSM14A (LSM14A mRNA processing body assembly factor)
- LYRM9 (LYR motif containing 9)
- MFSD1 (major facilitator superfamily domain containing 1)
- MIA2 (MIA SH3 domain ER export factor 2)
- NGRN (neugrin, neurite outgrowth associated)
- NPM1 (nucleophosmin 1)
- NQO2 (N-ribosyldihydronicotinamide:quinone dehydrogenase 2)
- NUBP2 (NUBP iron-sulfur cluster assembly factor 2, cytosolic)
- OXA1L (OXA1L mitochondrial inner membrane insertase)
- PDE4DIP (phosphodiesterase 4D interacting protein)
- PLXDC1 (plexin domain containing 1)
- PLXNA1 (plexin A1)
- PODXL (podocalyxin like)
- POLR3F (RNA polymerase III subunit F)
- PPID (peptidylprolyl isomerase D)
- PPP1R14B (protein phosphatase 1 regulatory inhibitor subunit 14B)
- PTPN13 (protein tyrosine phosphatase non-receptor type 13)
- PTPRC (protein tyrosine phosphatase receptor type C)
- RPL18 (ribosomal protein L18)
- RTF2 (replication termination factor 2)
- SIKE1 (suppressor of IKBKE 1)
- SLC22A1 (solute carrier family 22 member 1)
- SLC30A10 (solute carrier family 30 member 10)
- SLC3A2 (solute carrier family 3 member 2)
- SMNDC1 (survival motor neuron domain containing 1)
- SPAG7 (sperm associated antigen 7)
- SPPL2B (signal peptide peptidase like 2B)
- SQLE (squalene epoxidase)
- SRC (SRC proto-oncogene, non-receptor tyrosine kinase)
- SSTR3 (somatostatin receptor 3)
- STK17A (serine/threonine kinase 17a)
- TMEM230 (transmembrane protein 230)
- TMEM74B (transmembrane protein 74B)
- TP53BP1 (tumor protein p53 binding protein 1)
- VCAN (versican)
- ZNF821 (zinc finger protein 821)
- ZNF83 (zinc finger protein 83)
- ZNF862 (zinc finger protein 862)
- ZSCAN5A (zinc finger and SCAN domain containing 5A)
